Silenced gene: VPS9D1
Species: Homo sapiens
Database: CM4AI KOLF21J CRISPRi Gene Perturbation Atlas, Harmonizome

Up-regulated genes (287):
LACRT SGO2 ZNF804B ASTL PRSS21 SLC18A3 PFAS DHCR24 PROZ ACOX2 SLC39A5 TEX36 NPFFR1 BNIPL MLIP PCDHGB1 NCR3 SHOX HTR1B LMO4 CIBAR2 PTGR3 YIPF2 PEAK1 C1orf105
LAMB4 TIAM1 RBM11 GPR75 MYEOV ATOH1 POU3F2 TMTC4 PCGF2 EFCAB12 NECTIN3 OR2A7 SELPLG KCND1 DDN CTF1 ZNF366 ERGIC3 AKR7A3 PIK3C2G SMIM36 RIPPLY2 MANSC4 VN1R1 EBF4
TMEM190 SLC30A2 PSMG4 SPINK13 ADAM21 DUSP9 CHRNA6 CFAP61 NRG4 DCLK2 VSTM1 H3C13 FBXO40 KASH5 ACSS2 RHAG SLC28A3 TBPL2 FCN1 GUCY2C REM2 AADACL3 PGS1 TFAP2A TTLL13
GAGE10 ZNF98 CYP3A4 ZNF804A L3MBTL4 ELOVL3 SYNGR3 AKNA UROC1 ANKRD30A MRLN WFDC9 JAML NCOA1 C1orf87 HTR3E WNT7B HOXC13 PABPC1L2B RBM43 TCAF2 MAGIX CCNI2 RASAL1 MEIOB
ODAD1 CACNG1 ICAM5 USP31 EMILIN1 CCDC187 OR52E4 PCDHGA7 RBBP8NL SLC2A13 OR51A7 H4C6 GRIN1 DNASE1L2 QRFP FAM167B EVPL SPEM2 TRPV6 CYTH1 GPALPP1 PSD2 DHRS9 GPRC5A C17orf78
TRPM1 CAPN11 XKRX TLE6 PCDHGB2 RASAL3 GPR37L1 CIMAP1D FAT4 GABRA4 GATA4 GNAT2 ADAM18 FKBP8 RGS22 CYP26B1 H2BC17 DUSP13B HORMAD1 NPNT TERB1 PABPC1L2A GUCY2F LMX1A COX10
OCM VIT MIA STAT6 TMX4 APOH FAN1 SNX22 UBE3B MGAT4A APOBEC3G CTSS MPZL2 GREM1 SLC23A3 EIF1AD FGD6 PCDHGA2 HLA-DPA1 R3HDML ALLC CALHM5 TEX101 CD79A ABCB11
TTLL8 PLPPR3 NTRK1 MAK TTC22 CCDC177 KCNE2 TBX15 CARD9 PRR35 ABCA13 GPR22 SLCO2B1 COMMD10 CFAP65 BDKRB2 FLI1 WEE2 PHACTR1 TMEM215 KIF23 GLYATL1B SLC2A2 TCF7L2 TEX53
EMP1 ATP5MF RAPGEF5 C11orf16 SPAG16 ACTR3C WNT9B SULT1A2 SYCP2 SERTM1 LGALS12 TPP2 DNAJB7 CASQ1 CDCP2 NCF2 LBHD1 ALOX15 MT1M ZNF404 CAPN14 UCP1 GDNF PLA2G10 OCRL
DYNLRB1 DRC7 GPR20 KCNJ9 MYH7 PF4V1 FEM1B TRAM2 LBX2 GPR27 OR2A14 ENTPD3 FAM181B MLNR CSTF1 PNMA8C LINGO3 CREB3L3 PTCHD3 SPACDR LYPLA2 SMIM30 CSTL1 BTC PCDHGA3
POC1A PTGFR ABCA4 TNMD ABHD13 PNMA8B SDCBP2 GPD2 LGALS2 CTSO INHBE FUZ CLEC4D KISS1 ZIC4 HCST WWOX VPREB3 RAB3IL1 SPATA9 SSBP3 DSG1 RRBP1 ZGLP1 HNF4A
INSYN2B GLB1L CIB4 POU6F1 PLCZ1 MAMLD1 C7orf57 PAGE4 ACTR6 MESP1 NPR3 OR6F1
